# LJP005 BT20 3H-neratinib-0.37

Organism: Homo sapiens
Source: Enrichr library LINCS L1000 Chem Pert
Set type: genes differentially expressed after treatment with a drug or compound
Resource: https://clue.io/

Up-regulated or higher (16):
- ABHD4 (abhydrolase domain containing 4, N-acyl phospholipase B)
- CA12 (carbonic anhydrase 12)
- CELF2 (CUGBP Elav-like family member 2)
- CXCL5 (C-X-C motif chemokine ligand 5)
- FKBP11 (FKBP prolyl isomerase 11)
- GZMA (granzyme A)
- GZMK (granzyme K)
- HSPB8 (heat shock protein family B (small) member 8)
- KLRK1 (killer cell lectin like receptor K1)
- MBP (myelin basic protein)
- MYBL1 (MYB proto-oncogene like 1)
- PLEKHA5 (pleckstrin homology domain containing A5)
- PLS3 (plastin 3)
- RHOB (ras homolog family member B)
- TPBG (trophoblast glycoprotein)
- TUSC3 (tumor suppressor candidate 3)

Down-regulated or lower (18):
- MT1X (metallothionein 1X)
- LTBP2 (latent transforming growth factor beta binding protein 2)
- FOSL1 (FOS like 1, AP-1 transcription factor subunit)
- AREG (amphiregulin)
- RNASE2 (ribonuclease A family member 2)
- MPO (myeloperoxidase)
- IER3 (immediate early response 3)
- EIF5A (eukaryotic translation initiation factor 5A)
- DEFA4 (defensin alpha 4)
- ALOX5AP (arachidonate 5-lipoxygenase activating protein)
- LAMC2 (laminin subunit gamma 2)
- SRGN (serglycin)
- GPRC5A (G protein-coupled receptor class C group 5 member A)
- ANXA3 (annexin A3)
- ELANE (elastase, neutrophil expressed)
- TCN1 (transcobalamin 1)
- INHBA (inhibin subunit beta A)
- ALCAM (activated leukocyte cell adhesion molecule)
